Ixazomib citrate_Panc 03.27
Homo sapiens, Harmonizome dataset Tahoe Therapeutics Tahoe 100M Perturbation Atlas

Ixazomib citrate perturbation in Panc 03.27 cell line (Tahoe Therapeutics)

Set type: drug perturbation
Association: gene-drug perturbation associations by differential expression of gene following drug perturbation
Measurement: gene expression by RNA-seq

Increased expression (100):
- GPRC5A (G protein-coupled receptor class C group 5 member A)
- RPS6 (ribosomal protein S6)
- TPT1 (tumor protein, translationally-controlled 1)
- RPS8 (ribosomal protein S8)
- MT2A (metallothionein 2A)
- DNAJB1 (DnaJ heat shock protein family (Hsp40) member B1)
- RPS3 (ribosomal protein S3)
- RPS12 (ribosomal protein S12)
- LAMB3 (laminin subunit beta 3)
- B2M (beta-2-microglobulin)
- ETS1 (ETS proto-oncogene 1, transcription factor)
- ABTB2 (ankyrin repeat and BTB domain containing 2)
- HIVEP2 (HIVEP zinc finger 2)
- RPL35A (ribosomal protein L35a)
- ARRDC3 (arrestin domain containing 3)
- TAPBP (TAP binding protein)
- NPM1 (nucleophosmin 1)
- BRD2 (bromodomain containing 2)
- RACK1 (receptor for activated C kinase 1)
- RPL12 (ribosomal protein L12)
- FAM3C (FAM3 metabolism regulating signaling molecule C)
- EIF4A2 (eukaryotic translation initiation factor 4A2)
- RPS13 (ribosomal protein S13)
- DCBLD2 (discoidin, CUB and LCCL domain containing 2)
- RPL23 (ribosomal protein L23)
- MYH9 (myosin heavy chain 9)
- HSP90AA1 (heat shock protein 90 alpha family class A member 1)
- PLAUR (plasminogen activator, urokinase receptor)
- POTEF (POTE ankyrin domain family member F)
- RPS21 (ribosomal protein S21)
- VEGFA (vascular endothelial growth factor A)
- TGM2 (transglutaminase 2)
- RPL11 (ribosomal protein L11)
- IFI27 (interferon alpha inducible protein 27)
- CNBP (CCHC-type zinc finger nucleic acid binding protein)
- RPS17 (ribosomal protein S17)
- OPTN (optineurin)
- RPL26 (ribosomal protein L26)
- GOLGA4 (golgin A4)
- APLP2 (amyloid beta precursor like protein 2)
- RPL5 (ribosomal protein L5)
- RPL37A (ribosomal protein L37a)
- TPM3 (tropomyosin 3)
- HSP90AB1 (heat shock protein 90 alpha family class B member 1)
- EIF3A (eukaryotic translation initiation factor 3 subunit A)
- BRD4 (bromodomain containing 4)
- PCBP2 (poly(rC) binding protein 2)
- RPS23 (ribosomal protein S23)
- AREG (amphiregulin)
- HNRNPA1 (heterogeneous nuclear ribonucleoprotein A1)
- PTMA (prothymosin alpha)
- RPL37 (ribosomal protein L37)
- EEF1G (eukaryotic translation elongation factor 1 gamma)
- BIRC3 (baculoviral IAP repeat containing 3)
- ZFP36L1 (ZFP36 like 1 zinc finger CCCH-type)
- RPL9 (ribosomal protein L9)
- TNIP1 (TNFAIP3 interacting protein 1)
- RPL19 (ribosomal protein L19)
- PNN (pinin, desmosome associated protein)
- RPS19 (ribosomal protein S19)
- DIAPH1 (diaphanous related formin 1)
- PPP3CA (protein phosphatase 3 catalytic subunit alpha)
- RNF19A (ring finger protein 19A, RBR E3 ubiquitin protein ligase)
- RPS29 (ribosomal protein S29)
- CCNL1 (cyclin L1)
- BHLHE40 (basic helix-loop-helix family member e40)
- VMP1 (vacuole membrane protein 1)
- SET (SET nuclear proto-oncogene)
- CTNNB1 (catenin beta 1)
- FOSL1 (FOS like 1, AP-1 transcription factor subunit)
- MYL6 (myosin light chain 6)
- EIF4G2 (eukaryotic translation initiation factor 4 gamma 2)
- KTN1 (kinectin 1)
- EEF1A1 (eukaryotic translation elongation factor 1 alpha 1)
- RTN4 (reticulon 4)
- RPL34 (ribosomal protein L34)
- RPLP2 (ribosomal protein lateral stalk subunit P2)
- SRRM2 (serine/arginine repetitive matrix 2)
- TMED9 (transmembrane p24 trafficking protein 9)
- EIF3E (eukaryotic translation initiation factor 3 subunit E)
- KRT19 (keratin 19)
- RPS27 (ribosomal protein S27)
- TOMM20 (translocase of outer mitochondrial membrane 20)
- DNAJC5 (DnaJ heat shock protein family (Hsp40) member C5)
- LOC102724023 (glutamine amidotransferase class 1 domain containing 3B)
- RBM25 (RNA binding motif protein 25)
- RPS15 (ribosomal protein S15)
- RPL27 (ribosomal protein L27)
- TMBIM6 (transmembrane BAX inhibitor motif containing 6)
- RPS14 (ribosomal protein S14)
- SOX9 (SRY-box transcription factor 9)
- NAP1L1 (nucleosome assembly protein 1 like 1)
- RPS27A (ribosomal protein S27a)
- TMF1 (TATA element modulatory factor 1)
- DUSP5 (dual specificity phosphatase 5)
- MYO5B (myosin VB)
- RPLP1 (ribosomal protein lateral stalk subunit P1)
- ANO6 (anoctamin 6)
- UBA6 (ubiquitin like modifier activating enzyme 6)
- HSPA1A (heat shock protein family A (Hsp70) member 1A)

Decreased expression (100):
LMO7, FUT8, DLG1, HSPA5, F3, MAML2, ZBTB20, INPP4B, EPS8, MUC4, CANX, FN1, MUC16, AHNAK, ANXA2, EGFR, ASPH, PARP14, CD2AP, ARHGEF28, ZFAND3, HERC4, EFNA5, TMEM123, ITGA2,
DPYD, PAN3, RNF213, IGFBP3, TPM4, ITGB1, RAD51B, PDLIM5, SQSTM1, NF1, HSP90B1, PLEKHA5, MYOF, PATJ, MBNL2, WSB1, DDX60, CAV1, NRP1, MECOM, PARD6B, EMP1, DAPK1, JMJD1C, DSG2,
EHBP1, LPP, ANLN, ADAM10, FNDC3B, RUNX1, INTS6, MEF2A, AGAP1, ZNF292, HMGA1, ADGRF1, SORBS2, SEMA3A, SMURF2, ERO1A, PLSCR1, MAP3K13, ADGRG6, FTL, BAZ2B, MX1, PHF3, AFF4, ERBIN,
SYT14, SAMD12, SLCO3A1, BPTF, DST, PGK1, ZSWIM6, DIAPH3, GMDS, PIK3C2A, RICTOR, DDX60L, ZC3HAV1, ETV6, MBD5, MBOAT2, PLEKHA7, FOXO1, ARHGAP5, MBNL1, SLC25A36, TCF12, RALGPS2, GULP1, KYNU
